# Imiquimod (hydrochloride)_SW480

Organism: Homo sapiens
Source: Harmonizome dataset Tahoe Therapeutics Tahoe 100M Perturbation Atlas
Set type: drug perturbation
Association: gene-drug perturbation associations by differential expression of gene following drug perturbation
Measurement: gene expression by RNA-seq

Imiquimod (hydrochloride) perturbation in SW480 cell line (Tahoe Therapeutics)

Increased expression (100):
NKD1, ROBO2, DCBLD2, NAV2, EEF2, PLEC, DST, HUWE1, PTPRN2, ROBO1, AHNAK, HDAC4, PROX1, TNS3, NFAT5, SPATA13, MAML2, SEMA3A, AOPEP, ITPRID2, RPL3, BCL2L1, PDE4D, ATXN1, CDK6,
DSPP, MYH9, RERE, RBM26, KRT18, NCEH1, YAP1, CEMIP, CDH13, CD46, SMAD3, MACF1, B4GALT5, SYT1, ASAP2, JAG1, ACTN4, HSD17B12, ARHGEF12, SEPTIN9, ETNK1, ITPR2, TMEM163, RPL4, AFDN,
ARHGAP9, CAPRIN1, CDKAL1, HNRNPH1, VCL, SMURF2, SLC2A1, OSBPL3, USP9X, ITGA6, TRIP12, NPAS2, FYN, SFPQ, FRMD5, SNTB1, MED13, ACTN1, FNDC3A, SRRM2, PTPN14, FLNA, NCKAP1, KDM7A, MGAT5,
LMO7, ABHD2, MSI2, LPP, CTNND1, MARCHF6, ANKRD10, AFAP1L2, SLC1A5, RASSF6, NONO, HDAC8, ZMYM2, EEF1A1, DDX5, WNK1, APP, STK24, HSPA8, TMEM123, EEPD1, ASPH, COLGALT2, YWHAE, TAF1

Decreased expression (100):
HSP90AA1, EZR, GAPDH, RPS6, TPT1, TMSB10, RPL35A, HSP90B1, RPLP1, EMP1, RPS8, RPS19, PTMA, RPL37A, GOLGA4, VIM, ANXA2, SERPINE1, RPS12, RPS3, RPL26, MORF4L2, SMC4, FTL, RPL28,
MT2A, ACTG1, DDIT4, NDRG1, P4HB, RPL31, RPL23, AKAP9, HSPD1, KMT2E, RPS25, RPLP2, RPL5, RPS16, RPL12, ARF4, GNAS, S100A10, RPL9, RPL34, TAF1D, RPS17, HMGB1, RPL19, RPL36,
RPS29, RPS21, FOS, LUC7L3, PFN1, EIF1, JUN, RPS20, RPLP0, FOSB, POLR2A, TOP2A, RPL35, ZFP36L1, MYADM, RPS14, RPL27A, BLZF1, DDIT3, SVIL, RAB1A, RPS13, RPS23, SEC31A, NUFIP2,
EIF5B, IER3, RPS10, SQSTM1, RPS5, DLG1, PPFIBP1, LMNA, KPNB1, IGBP1, RABGEF1, SPTY2D1, RPL7A, FOSL1, NAP1L1, ATP1B3, RAB7A, DNAJA1, HMGA1, TRA2A, UGCG, RBPJ, SRP54, ZNF207, ACBD3
